Organism: Mus musculus
Source: Enrichr library TF-LOF Expression from GEO
Set type: genes differentially expressed after knockdown, knockout, mutation or overexpression of the named gene
Resource: http://www.ncbi.nlm.nih.gov/geo/

Up-regulated or higher (496):
Pde4b D2Ertd640e 6330403L08Rik Egfr Elk3 Ajm1 Cbx4 Tmtc2 9430063H18Rik Piwil1 Glb1 Rnf225 Prim2 Tns2 Selplg Col25a1 BI440542 Rapgef3 Wnt16 Osr1 Ncam2 Nav1 Nbea Slc60a2-ps1 1700071A11Rik
Gm19569 Twist1 4921517D16Rik Arpc1b Lcp1 Slc26a4 AU015105 BB394466 Itgb3bp Egfl7 Baiap2 Piezo2 Mrnip Rnf112 Rasl11a Mmrn2 BM238390 Pkdcc 2310002L09Rik Lrrk1 Otulin Clmn Hif3a BB541054 Dock10
Cux1 Grap BG069608 Plxnc1 Slc9a9 Dennd4a Neurl4 Fgd5 Ypel2 Pax6 D1Ertd86e Plcxd2 Ptn Mbnl2 Adgrb3 Ccn1 Dcn Trpm8 Frmd4a BB078994 Nupr1 Ube2b Efemp1 AV300631 Erdr1x
Batf3 2210016H18Rik Bmpr1a Irag1 Rgs4 Epha3 Dnm3os 4930447I22Rik Rhbdf1 Gpr85 Epha7 Gdf2 BM238940 Scn5a 4930524B15Rik Oprl1 Apela BG072396 Upk2 BG075651 Serhl 5033418A18Rik Cd248 2810433D01Rik Lhfpl4
Gata5 Slc75a1 Trio 1700067P10Rik Oas1f Synj1 BB472891 Gm9861 Sgcg Tenm2 Itga5 Tmtc1 Slc16a3 Adarb2 Pcp4l1 Ddah1 Lmo4 Cpq Adamts5 Diaph2 Cyp24a1 Ifitm1 BG060627 BI134626 Serpina5
Syne1 Camk2n2 Sorcs3 Igf2bp3 AI854555 Ank Med29 BB342968 Irf7 Dner Kdm7a Col1a1 Creb5 H2-D1 Sgpp1 Kynu Gpm6b Eda BB116930 BB357557 BF580235 2310043L19Rik BB150699 Luc7l2 Sting1
BG083634 Tbx18 Tspan14 Synpo Met Hgf Tm6sf1 Gabrg3 Irak4 Pkp3 BE979116 Cgnl1 Gm19966 Tnip1 Adcy7 Smad6 Bicc1 Fzd2 Cdt1 Nr4a2 Vps54 Fut9 Cyp26b1 Ctdnep1 Tnfaip6 Tmem47
Speer4a1 A130064L14RIK Rbm39 Slco2b1 BB468014 BG076066 Copg2os2 Slc31a2 Mbnl3 Foxp4 Trp53inp1 Lin7a Abhd18 Sema3d Nr2f1os BG069003 Thbs1 1445651_AT Ccbe1 1458382_A_AT Cxcl16 Srpra Esam BM250766 Dnttip1
Il18 Celsr1 Klf6 Gm10658 9430047G12Rik Plxnb2 Sncaip BB373816 Auh Gcn1 Ifi213 Pdlim1 Ddr1 Pcdh11x Celf2 Pafah1b1 Hs3st3b1 BB165047 Islr BB531595 Crtc2 Impa2 Shisa3 Fgf11 Spef2
Dact1 Poldip3 Rictor Gpr62 Dach2 BM232132 C79122 Rusc1 Tspan8 BM937115 Spring1 BB660516 Cers6 Pcdh7 BB409477 BM234464 4832406H04Rik AW822119 Upk1b Papss2 Lpp Fah E130308A19Rik Lrrc1 Gbp7
Lama2 Senp5 Ndst3 Tnp1 Hpca Gm46901 Atxn7l1 Eloa BG070662 Fancg Adgra2 Ppp1r9a Alpk2 Ceacam2 BE331869 Rassf4 Gm11110 Nfe2l3 D230040J21Rik Adat1 Pnpla5 Tnnt2 Stox2 Angpt1 Chst8
Tmem119 Slc38a10 AA407787 Cd1d1 Tmem255a Gm17508 Cdh11 Il6ra 4931403M11Rik Enpp1 BB104577 Tmeff2 Ms4a6c 2310040G07Rik Cacnb3 Fn1 Tor4a Csrnp3 BM243944 Csf1r Foxc1 Kcnip4 Gpm6a BB077029 Unc45b
Dipk2a 9330121K16Rik Tgfb2 Ndp Pdgfrb Slc4a8 Zdhhc14 Zbtb20 Rhou Bgn Lamc3 AW550676 Tram1l1 Cav1 Hao1 BB439641 Twf1 Kbtbd11 Lpar3 Cyp2d9 Timp2 Acss1 Slc16a2 Pou3f1 Zfp983
BM219281 Srfbp1 BB797041 Col23a1 9130009M17Rik Adgrf5 Snhg11 BB481606 Chst1 Bmper Pigg BB488048 BG074735 Mrgprg Dnm1 Hs3st3a1 Islr2 BG072485 Id2 Baalc BG061923 Klf12 BB050456 P2ry10 Gaa
Galr2 Il1rn Tmem63a DBC1 5430414B19Rik 5430411C19Rik BM117103 Vmn1r90 BG067791 Pakap Snca Traf6 BB167439 Zfp638 Jak1 Jakmip1 Loxl2 Rps6ka4 Elavl1 Emilin3 Clxn BG072382 D2Ertd105e Dnajc1 Plpp3
Zswim6 Colec11 BB430665 Mmp16 Fzd1 Cep164 Lxn Pcdh10 Lmbrd1 BG068831 Prrx2 BE634458 BB345762 Hlx Prkab2 Kcnq5 Nrip3 Adamts9 Helz2 Adgrg2 D630013N20Rik Rassf2 3100002H09Rik BB558291 6230400D17Rik
Ppp2r2c Prrc1 Foxp2 Rnf25 P2ry10b Rttn Vcan Ascl1 1458173_AT Pole4 AW209204 Ablim1 Foxn3 Nrp1 BE635194 Col6a2 St8sia1 Btk Tfap2e E430022K19Rik Trim14 Neto1 GM9817 Cpne4 Prr35
Kcnn1 Gm266 Lox Amn1 Ubxn11 Msl3l2 Rbm24 Asic1 Itm2a Epb41l3 Pmp22 Ddit4l Jade2 Or2c1 A630081D01Rik Tek BB129490 Prl8a1 BB223800 AW489900 BB157159 Igfbp4 AW540004 Rasl11b Gtf3c6
Plscr4 Lratd2 Postn D030007L05Rik 9430027B09Rik Tcim B3gnt9 Pcsk5 Pdzrn3 NAT6 Irs4 Ms4a19 Ovol2 Gtf2ird1 Tmem88 Man1a 5730414N17Rik Cysltr1 Mrpl44 Lig3 BG067912 Patj 5730552O08Rik 6030451C04Rik Cmtm3
Fbln2 4732419C18Rik Hsd3b7 BB214834 Foxp1 CYPT10 AV016279 Pid1 AA517650 5830461L22Rik Il17re 4930443O20Rik Fbn2 Fmod Cd55b Spry2 Col1a2 Spp2 1700006J14Rik Apobec3

Down-regulated or lower (269):
1700008H02Rik, 1700095A21Rik, 2310061A09RIK, 2610028E06Rik, 4930426D05Rik, 4930485E13Rik, 5330421F21Rik, 6030400A10Rik, 6430548M08Rik, 6430571L13Rik, 8030456M14Rik, 9230110F11Rik, A730046G19Rik, AA517864, Abtb2, Acbd7, Acot11, Actn2, Adamts18, Adck5, Adcyap1r1, Adm, Adtrp, Ahnak, Akr1cl,
Aldh1a7, Amhr2, Ap1g2, Aqp6, Arhgdig, Atf7ip, Atp1b1, AV342517, BB012661, BB055839, BB140656, BB380163, BB389014, BB501201, BB532135, Bcam, Bcl11a, BE623396, BF458407, BG066323, BG067678, BG071775, Bhmt, BM240275, Bmerb1,
Bmp2, C030026M15Rik, C130075A20Rik, C1qtnf12, C230098O21Rik, C630043F03Rik, Cacna2d4, Cpb2, Cbln1, Cbln1os, Ccdc160, Ccdc198, Ccl21b, Cd83, Cdh16, Ceacam20, Cebpb, Cebpd, Cfap161, Cfap69, Chchd10, Clip4, Cltrn, Cluh, Cntn2,
Cpeb2, Cry1, Cspg4, Cst8, Cts3, Ctsh, Cx3cl1, Cygb, Dclk1, Dct, Ddx3y, Ddx55, Crp, Dppa5a, Ecm1, Edn1, Eif2s3y, Emc9, Emp1, Emx2os, Endou, Enpep, Eps8, Ern1, Ext1,
Fhdc1, Fhod3, Fis1, Fkbp5, Fosl1, Fuom, Gadd45b, Galntl6, Gata2, Gdf15, Glra1, Gpc4, Gpx4, Greb1, Grem2, Grhl3, Grik4, Gsta3, Has2, Hey1, Hkdc1, Hoxb3, Hpgd, Hs3st1, Hspg2,
Hyal6, Ifit1bl1, Ift81, Igf1, Igfbp3, Inha, Inhbb, Ints3, Irf5, Itga3, Itga8, Jade1, Jun, Kank3, Kazn, Kcnb1, Kcnj10, Keap1, Kif9, Klhdc8a, Klrb1a, Krabd3, Krt8, Lamc2, Ldb3,
LHFP, Lin7b, LOC100503611, Lpcat2, Lpl, Lrrtm1, M87849, Maf, Mal, Mboat7, Mcrip2, Mras, Ms4a4d, Msx1, Myh6, Myh7, Nr0b1, Olfm1, Pabpn1l, Pank1, Pax8, Pde6b, Pgbd5, Pgm5, Pierce1,
Pkig, Pla2g4a, Pla2g7, Platr10, Plbd1, Plcd1, Plppr4, Plscr2, Plxna2, Plxna4os1, Pnliprp1, Ppargc1b, Ppp3cc, Prkca, Prkg2, Prpf19, Prrg2, Prrx1, Prss3b, Ptges2, Ptprr, Pudp, Rab3il1, Rapgef6, Rarres2,
Rdh16, Rgs11, Rgs2, Rgs7, Riiad1, Rnf182, Rorc, Rps24, Sel1l3, Septin4, Sez6l2, Sh2d4a, Shisa2, Shisa6, Shroom3, Slc22a17, Slc25a26, Slc38a3, Slc6a8, Slit1, Smim10l2a, Smpx, Socs1, Sorbs2, Sorl1,
Sox7, Sp6, Spata21, Speer5-ps1, Spink4, Spint2, Spock2, St3gal6, Stat4, Svs5, Syt7, Tamalin, Tbc1d4, Tbx2, Tbxa2r, Tgfa, Thap4, Timp3, Tinagl1, Tle1, Tmem114, Tmem178, Tmem218, Tmem232, Tmprss13,
Tob1, Tpd52, Trgv1, Trgv4, Tyro3, Ubtf, Uck1, Ugt2a2, Unc119b, Uqcrh, Uty, Wdr70, Wnt4, Wnt6, Wsb2, Zdhhc7, Zfp420, Zfp692, Zfp771

Gene set: emx2 20962046 e10dot5 urogenital epithelium lof mouse gpl1261 gds3173
Study: GDS3173
